Organism: Homo sapiens
Source: Enrichr library RummaGEO DrugPerturbations 2025
Set type: genes differentially expressed after treatment with a drug or compound
Resource: https://rummageo.com/

Up-regulated or higher (476):
ABHD14A, ABI3BP, ABLIM3, ACAA2, ACAP3, ACD, ACP2, ACSS1, ACVR1, ADAMTS2, ADAMTS7, ADARB1, ADGRB2, ADGRG2, AGPAT4, AHCYL2, AHR, AKAP12, AKAP5, ALDH5A1, ALPG, AMOTL1, AMTN, ANKRD1, ANKRD34B,
APBB1, APOE, AREL1, ARHGAP31, ARHGAP5, ARHGAP9, ARHGEF40, ARID5B, ARL14EP, ARL8A, ARNT2, ARRB1, ARSG, ART5, ASAP3, ATF7IP2, ATG14, ATXN3, BCL6B, BDNF, BEAN1, BEND7, BEX4, BICC1, BMP1,
BMP8B, BMPR2, BOC, BOK, C1D, C1GALT1C1L, C1orf53, C5orf24, C6orf89, CADM1, CAMTA2, CARMIL3, CCDC127, CCDC92, CD22, CD99L2, CDKN1C, CEMIP2, CFH, CGNL1, CILP2, CITED2, CLIC2, CLN3, CNNM1,
COCH, COL11A1, COL18A1, COL5A1, COL8A2, CPEB4, CPT1A, CPVL, CRISPLD2, CRMP1, CRTAC1, CSF2RA, CSGALNACT2, CST3, CTHRC1, CTIF, CTSA, CTSH, CTSZ, CYFIP2, CYP26B1, CYP2U1, CYRIA, CYTL1, DAAM1,
DACT1, DCLK2, DDX60L, DENND2A, DGAT2, DGLUCY, DHRS12, DIO2, DIP2C, DIRAS1, DISC1, DNAAF9, DNAJB5, DNMT3L, DOC2B, DPYSL5, DRC3, DRD1, DSC3, DTX3, DUSP16, DUSP22, EDEM2, EDIL3, EDN1,
EFNB3, EGFL7, EHD3, EIF4E3, EN1, ENPP2, ENTREP2, EPHX1, ERAP1, ERGIC3, ESYT3, ETNK2, EVA1A, EVL, EXOC7, F2R, F2RL2, FAM124A, FAM219B, FARP1, FAXC, FBLN1, FBLN7, FBN1, FILIP1L,
FLCN, FMNL3, FN1, FNDC4, FOXF1, FOXN3, FOXO6, GABRQ, GALC, GARRE1, GASK1B, GBA1, GBA2, GDPD5, GLIPR2, GLIS3, GLRB, GLTPD2, GNG2, GNPTG, GPC2, GPCPD1, GPNMB, GPR137B, GPR155,
GPR161, GPR27, GPSM1, GRIP2, GRN, GSDME, GSTM3, GSX2, H2AC6, H2BC5, HAPLN3, HCST, HEG1, HEXA, HEXD, HGSNAT, HHAT, HHIPL2, HOMER3, HOXC9, HRK, HS3ST3B1, HS6ST1, ID2, IGF2,
IGF2R, IGFBP7, IGFBPL1, IL13RA2, ILDR2, IP6K3, IQGAP2, ITGB3, JUND, KCNH1, KCNIP1, KCNQ1, KIAA0232, KIAA0319L, KIF26A, KIFC2, KLF13, KLHDC8B, L1CAM, LAPTM4A, LAYN, LGALS12, LGALS3BP, LIMD2, LNX1,
LOC107987479, LOXL1, LPCAT2, LRFN3, LRRC3, LTBP3, MAN2B1, MAP1B, MAP1LC3C, MAP2K5, MAPK8IP1, MARCHF2, MARCKS, MARVELD1, MAST3, MCOLN1, MDGA1, MDK, MEF2D, MEGF6, METRNL, MEX3B, MFGE8, MGAT4B, MGAT5B,
MICAL1, MIMS2, MMP11, MMP12, MMP24OS, MOAP1, MOXD1, MRAS, MRC2, MSI1, MTMR10, MTURN, MX2, MYO7B, NALF1, NBEA, NBPF10, NCAM1, NCOA1, NCOR2, NCR3LG1, NCSTN, NDST2, NECAB3, NES,
NFASC, NHLRC1, NINJ1, NISCH, NLRP1, NPIPA9, NPRL3, NPTXR, NUTM2A, NXN, NYAP2, OGDHL, OLFML2A, ORAI2, ORMDL3, OS9, P3H1, PACS2, PALM, PAPLN, PAPPA, PCDHB6, PCYOX1, PDE1C, PDE4B,
PDZD2, PERCC1, PGBD5, PGRMC2, PHETA1, PHF10, PHF14, PHOSPHO1, PJVK, PLA2G4C, PLAAT1, PLCG1, PLEKHO1, PLXND1, POFUT2, POMT2, POPDC1, PPIAL4G, PPM1E, PPM1H, PPP1R27, PPP2R2C, PRCD, PRCP, PRDM4,
PRKACB, PRKRIP1, PROCR, PRR5L, PRSS41, PSEN1, PSG5, PSG8, PTPRE, PTPRK, PTPRS, RAB11FIP3, RAB6B, RAI14, RANBP17, RASGRF2, RASL10A, RBMS3, RENBP, RHOBTB1, RHOQ, RHOU, RNASEK, RNF130, RNF144A,
RNF144B, RNF150, RNF19A, RRAGC, RRAGD, RTL5, RUFY1, SCARF2, SCG5, SDC4, SEL1L, SELENOM, SEPTIN5, SERINC3, SETBP1, SFTPA2, SFTPD, SH3BP5, SH3PXD2B, SHC2, SIRT2, SLC15A3, SLC16A2, SLC16A6, SLC17A5,
SLC22A17, SLC22A3, SLC25A29, SLC26A11, SLC35E2B, SLC36A4, SLC39A9, SLC43A2, SLC44A2, SLC44A3, SLC48A1, SLC4A3, SLC5A9, SLC7A10, SLC7A7, SLC8B1, SLIT3, SMAD7, SMG6, SMPD1, SOCS4, SRPX, STARD9, STAT2, STAT3,
STK36, STON2, SUMF1, SVIL, SYNGR3, TARS3, TBC1D16, TBKBP1, TBX2, TECPR2, TFE3, TGFB2, THSD4, TIAM2, TIMP2, TMED10, TMEM115, TMEM150C, TMEM179, TMEM179B, TMEM239, TMEM59L, TMEM63C, TMEM86A, TMOD2,
TNS2, TP53I11, TPK1, TPTEP2-CSNK1E, TRAK2, TRAM1, TRIM22, TRIM44, TRIM56, TRIM58, TRIM68, TSC2, TSPAN9, TTC33, TTC36, TTLL1, UBE2H, UBL3, ULK2, USP54, VASH1, VAT1, VIM, VPS11, VPS13D,
VPS41, WASHC2C, WIPI2, WNT5A, WTIP, YIPF4, ZBED3, ZBTB4, ZBTB46, ZC2HC1A, ZCCHC24, ZDHHC17, ZDHHC4, ZFTA, ZFYVE26, ZKSCAN8, ZNF316, ZNF358, ZNF362, ZNF428, ZNF441, ZNF491, ZNF605, ZNF616, ZNF629,
ZNFX1

Down-regulated or lower (1415):
TEDC2, NIF3L1, DCAF15, CIDEA, DSE, SLC35B3, KRTCAP3, ARHGAP18, LONP1, TIMMDC1, BZW1, KIF18B, RSL24D1, EXO1, KIFC1, GGCT, IL10RB, NAA50, INSIG2, TPI1, NUDT15, DCLRE1C, ARHGEF39, EPB41L4B, RCC2,
PSMD14, HAUS7, BRCA1, FAM204A, DNM2, GRK2, ZNF724, PSMD10, NANOS1, TSPAN15, CTAGE8, NUDCD2, PLGRKT, INCENP, DDX11, PPP1R16A, KIF20B, CDKN2A, ALG13, DDIAS, DNA2, CGN, HAT1, CEP78, CENPL,
SPTSSB, CMC2, FAM162A, MSMO1, DSCC1, NDRG1, YWHAZ, MRPL9, B3GALT9, HMBS, PRIMPOL, LAGE3, CDT1, CLNS1A, SH3KBP1, FANCD2, MPP7, PRC1, TECR, BANP, POC1B, ANKRD27, XRCC2, ZNF761, PTEN,
PRR11, FAM135A, MALL, PTMA, PLS1, CNOT1, TIAM1, NR1H3, HDDC2, BORA, PDIA6, UCK2, CDC20, ARMC10, ISY1-RAB43, UBQLN1, FAM107B, PTCD2, MED12, IRAK4, SLC44A1, GINS4, IBTK, YARS1, CARNMT1,
EZH2, CRELD2, NDC80, MYBL2, C2orf69, AGXT, CHCHD5, FAM120AOS, ACADM, PSMA1, FRRS1, STYK1, P4HA1, GJB3, CCP110, MNS1, CHEK1, ARAP2, PTBP1, SLC19A1, RPL39L, CLK3, ZDHHC20, NASP, COIL,
SET, GCSH, ASCC1, LRRN4, DEPDC1, UCHL3, ZNF165, CENPI, UFSP2, CRYBG1, GSTCD, MUTYH, GTF2E2, PYM1, SP3, STK26, PARL, CDC45, SNX2, GATA3, METTL26, ABITRAM, FAM111B, MRPL18, CCNC,
SPC24, KIF4A, MAP7, PSMA5, LEAP2, HNF4G, CHCHD10, VRK1, TPX2, CENPN, KIAA1671, MACROH2A1, NDUFA12, NAE1, TNFAIP8, MTM1, PGK1, COX7A2, DHDDS, SERBP1, ACSL4, REXO2, OAZ1, SS18, TTLL12,
RPGRIP1L, H2AJ, EEF2K, WDR76, PDCD10, HAUS6, NUP205, R3HDM1, SFT2D1, FREM2, CDA, STRN, THOP1, CD47, NFXL1, F12, SULT2B1, EME1, ZNF525, PDZD11, CAV2, INSIG1, FIRRM, CDK2, CPSF3,
LYPLA1, RNF10, NDUFB8, NUP37, CENPW, PPFIA4, B3GNT2, UBE2K, TXNDC17, RAB28, ELOVL6, SREBF1, PCSK9, SCLT1, ARHGDIB, KNTC1, ZNF100, RADX, ARPC3, LRRIQ3, SSRP1, ARL14, DPY30, MRPS14, MMS22L,
SMN1, NDUFB4, RDH11, ESCO2, ARHGAP32, RTN4IP1, ZNF595, DPCD, SMAP2, TMEM41B, ARL13B, DUT, GAS2L3, THOC2, RHOF, KMT5A, CBX5, LSM4, ANAPC4, FDPS, TCOF1, PLPBP, UACA, AURKB, ARF3,
DHX15, HSPD1, TUBA1B, SLC7A8, FZR1, UTP4, ARPC2, RAD51, RUMY4, TTLL4, CDC6, PDE6D, TICRR, CDCA7L, AKIRIN2, CCNA2, ODF2, DSG2, ZNF141, DMKN, EPS8, MST1R, MANF, ACP6, RNF26,
NDUFAB1, COX17, POLK, NDUFA1, CNTNAP2, SLC25A40, ZBTB2, BRWD3, RLN2, CNTRL, LIN9, AMMECR1, CACYBP, REEP4, BAIAP2L1, HILPDA, MTHFD2, HMGB2, TIMELESS, PGM2, NHERF1, VDAC3, UGP2, AFTPH, ESRP1,
MTARC1, NKRF, NRDC, PPP2R2A, SSBP1, KNSTRN, MTAP, DSG1, RUVBL1, FOXA2, HCAR1, LRP8, KDM4C, RECQL4, HMGB1, RCC1, SHCBP1, CEP55, PGAM4, AIF1L, ZNF681, ZNF695, RFC2, PCBD1, BOLA3,
EML4, CKS2, CDK1, FABP7, RAD23A, XRCC4, PARP1, MYH16, RRM1, GNPDA1, SBNO1, PRIM1, RCCD1, PTPRZ1, PRDM10, PHIP, UCHL5, LIN54, FXYD5, DBT, FERMT1, HMGB3, NCKIPSD, TNFRSF6B, DRP2,
NOTCH2, MCIDAS, NUP88, CMSS1, LPCAT4, PRICKLE3, SAPCD2, ARHGAP19, RUMY3, PCLAF, BROX, MRPS18B, DAZAP1, PCGF1, PAK4, MIS18A, ERP29, KIF2A, GBE1, HPRT1, CBR1, ARRDC1, SMARCD2, LAS1L, MCC,
PROC, RAN, VEGFA, RGL4, CACUL1, FBXO48, DPEP2, RAB20, FOXRED1, CCDC51, SDHD, SNAI1, TRIT1, HDAC1, GLTP, NRAS, EVPL, HDAC8, MRPS22, GLO1, RAB14, IL40, SMC1A, DUSP5, TMEM171,
GLE1, ANAPC16, PPP1CC, GDNF, STIP1, TMF1, BCL2L12, PLCXD1, TAMM41, PTAFR, APOL2, EIF2B5, RALGPS2, ST3GAL1, TCEA1, SACK1A, MED14, TOM1L1, NEK2, PDP2, IREB2, KRT18, PSMB2, SARNP, RAD21,
SUZ12, DEPDC1B, EI24, OR10A2, KCNK2, MAD2L1BP, DBF4, ZNF718, CLMB, PARK7, RAB33B, TMEM170A, STIL, POLD3, SLC10A7, FAF1, SH3D19, FGFBP1, CYB5B, LMO7, XRCC5, ANKRD31, SKA2, POLR2J, RRM2,
ZIK1, MKRN1, MIX23, GAPDH, GRHL1, METTL21A, SLC25A39, VARS2, NME7, PPP1R13L, ARID2, UQCC3, SCGB3A2, KARS1, IFT57, FANCB, UBE2S, TERF1, DHFR, PKMYT1, BRK1, EIPR1, RFWD3, CUTC, ATG7,
CYP2S1, CCDC33, SLAMF8, TONSL, ZNF518A, GOLT1A, MAMDC4, RAD54B, ATAD5, PRR13, CNOT6, ITPRID2, EYA3, MROH6, THOC3, ITGA2, ATP11B, SKA1, CPM, INTS14, MSL3B, TPGS2, PNPLA4, MMD, KCTD3,
TRIM59, MTFR2, NELFA, SRPK1, LAMC2, RTKN, DBI, RASAL1, SRP72, MAP2K1, ZNF652, ATP5F1C, NBEAL2, DRAP1, CCDC18, SYK, CAB39, CKS1B, MCM4, CCNB1, NEIL3, RNF181, CTNNAL1, CDC40, SDHAF3,
CAV1, APOL1, PPM1G, PRMT3, ADGRE5, FASN, ETFA, SERPINB1, RPE, CALM2, POP5, SEM1, TTC19, HNRNPH2, SYNGAP1, HPGD, BANF1, PPIB, FAM111A, PDHB, UBA5, PDLIM2, ZNF726, B3GALT5, GOT2,
DGKE, HAS3, ZNF331, XRCC6, PSMD5, RNF168, NONO, PTTG1, OIP5, BNIP3, GPSM2, MYEOV, NXT2, AZIN2, TENT4B, KHDC3L, TMEM164, MAPKAPK3, IDH1, CEP76, PPARG, UNG, ILF2, UBE2A, CENPH,
LRRFIP1, GNPNAT1, NSDHL, DTYMK, ITGB2, MRPL16, RBMX2, GALNT3, CAAP1, INTS13, CHTF18, ACD, DDIT4, TRIM66, HHLA1, GART, NUDT21, ABHD10, TFR2, MCCC2, E2F8, AREG, SHMT1, DNAAF11, GMDS,
KCMF1, CENPK, SOS1, RELCH, IGF2BP2, TUBG1, AK2, NACC1, NABP2, TMEM51, GREP1, PODNL1, CLIC1, THNSL1, IMMT, ARHGAP29, RAP2B, NUP93, PDPK1, SLC25A15, RGS22, CKAP5, ORC6, SRP9, BMAL2,
EIF2S2, CEP192, TCF7L2, GALNT15, C17orf58, ETV4, UPRT, CETN2, FABP5, KCNK1, VDAC1, CCNO, SETD5, NUMB, RFFL, UPF2, REPS1, CARD16, OSBPL10, PKN3, HMCES, RDM1, TTF2, FBXO4, LPIN1,
SACK1D, CDCA2, MRPL11, RPS6, ABHD17C, TTK, PIK3CB, UGGT1, TRAP1, ESR1, B3GNT3, SORL1, ATP2C2, NFIA, ZNF107, CREB1, SORD, UBE2T, NEDD1, FOXM1, PIAS2, MMACHC, FDFT1, POU2F1, NAA35,
TNFRSF25, ALKBH6, TWF1, GPN3, UXT, PPP2R5A, POLR2G, CHCHD7, MKI67, LIPG, PRKAA1, HS6ST2, MBD4, COX14, DDC, RLF, XPNPEP3, SLCO1B1, ERC2, RPA4, MBNL3, NDUFS7, LUC7L2, STK17B, PGM1,
METAP1, PRIM2, IFNB1, NUF2, DTX3L, H2BC11, HNRNPC, FRYL, PFN1, HNF1B, CIB1, USP32, CDH26, PLCZ1, PI4K2B, CORO1A, MCM6, EGLN3, MCM3, SNRPA, STK35, TLK1, HSH2D, CTNNB1, FANCA,
TBC1D8, RUMY1, RSKR, SF3B3, NSF, TIMM10, ASF1B, ANP32E, UBL4A, CENPQ, STK39, SUDS3, COPS7B, ABCB7, IQCB1, ZMYND8, U2SURP, SLC25A2, NCAPH, MYO5C, TMCC3, KIF22, SH2D3A, TM4SF18, TGFA,
RUVBL2, LAD1, TRNAU1AP, TDRKH, ECT2, TERT, TAF9B, DYNC2I2, ETFB, NCBP1, TTC7A, NT5E, RMI2, LRRC1, XIAP, RFC5, HINT2, DEK, LSM12, ZNF232, ACACA, MED21, CDK11B, ERICH2, NTAQ1,
IPO8, CCNF, RAB12, CIMIP2B, DCPH1, SEC11A, WDHD1, ACBD6, SUPT20H, UQCRFS1, G0S2, NFATC2, UBL5, PROM2, HSD17B4, KHDRBS1, H1-10, AGFG2, RAD51AP1, ERO1A, ZNF143, CTNNA1, C18orf54, ATP8B1, SERPINA1,
KIF11, AUNIP, DHX32, CSTF2, ZNF280C, CDCA5, BRCC3, PHF19, GPD2, NOPCHAP1, SPIN4, CARMIL1, RTKN2, GRID1, FOSL1, LRRC42, LBR, BAG4, CNOT6L, PYGM, EED, NPM1, MRPL19, COX7C, HS3ST1,
CYB561, OSTF1, TUBGCP5, AEBP2, CTDSPL2, HJURP, COPZ1, SLFN13, COL10A1, PHF6, RHPN2, PFKFB2, SPATA13, NDUFB10, RPL36A, CDCA8, SPATS2L, ZNF530, BRI3BP, RCL1, CCNB2, RBM47, TGM2, LOC112694756, HSD17B7,
SAMD9, EHF, COX5A, AIFM1, CHST4, NCKAP1, SLF1, DAPK1, PAICS, DUS2, DIPK2A, MOCOS, PIK3R4, MTMR9, NTPCR, SNRPA1, NCAPG2, MID1IP1, ZC3H15, RAP2C, SLC39A10, GFPT1, AGMAT, MORF4L2, CDCA3,
MRPL23, RHNO1, STX6, BUB1B-PAK6, CNOT11, ZNF732, EIF5AL1, SRBD1, ISOC1, DCTPP1, TRAPPC2L, DKC1, EXOSC1, PIMREG, NDUFC1, MYO19, DTL, ZNF654, TCERG1, PGRMC1, FAM120A, RPRD1A, CYBA, DNMT1, CMC1,
CFAP298, PARP12, LSM6, MRE11, SERPINA2, PABPC1, COA4, URI1, ZNF66, PKP3, DHODH, BLM, PRKCI, IL12RB2, DNMBP, RAB34, SASS6, ARHGEF3, CTSV, CHAF1B, SHKBP1, TOMM70, SLC25A1, LMNB1, GMNN,
DCK, TOMM34, EPB41L2, PLK4, GCHFR, ARLN, ANXA7, THADA, ATP2A2, PTBP3, FAM199X, MYH15, HYKK, KIF2C, CEBPZOS, SHQ1, SMAGP, MOB1A, PHLPP1, ITGA6, HAUS1, LPCAT1, PIH1D1, OSBP, GK5,
CNTN1, ADSS2, CLINT1, PSMB1, COASY, HSPA5, TUBGCP4, MMADHC, ACMSD, TFG, NPEPPS, STAG2, RSBN1L, ATP5ME, ATP2C1, HDAC3, GLRX5, POLE, ERCC6L, HMGCR, FAM241A, PDXDC1, STAMBP, NIT2, EPN3,
CDC42SE2, MRPL37, PRG2, NUCKS1, MRPL39, KICS2, GEN1, HSPE1, HSP90AB1, CHAF1A, MELK, BRCA2, SIKE1, HMGN3, HMGN1, SH3GL1, LDHB, MRPL48, COX6A1, CHMP2B, TMEM154, SDCCAG8, ZNF148, FA2H, EMP1,
FSBP, STARD4, DNMT3B, GYG1, ENO1, POU5F1B, TMBIM6, CNBP, BEX3, DGUOK, ANKHD1, PUDP, EIF4H, MCM10, ERMP1, TBCCD1, TOX4, JTB, CIP2A, RAP1GDS1, HOOK1, GINS2, PSRC1, LMAN1, PTGS1,
XPO7, ERI1, CATSPERZ, PARPBP, SNRNP48, ARPC1A, PNPO, PSME2, ALG10B, SVIP, CCAR1, ATP9B, RAB38, ATP5IF1, PSMA4, ERRFI1, PRR15, BUB1B, SPAG5, OTUB1, HASPIN, WDFY1, USP13, CPOX, G2E3,
APOBEC3B, TBL1XR1, PKM, TMEM182, BUD23, FBXO22, HNRNPD, TAF5, PPA2, DMAP1, CDC7, CDC27, ITPK1, PDIA5, MRPL53, SORBS1, LYN, COMMD8, ADAM10, ZNF28, TRERF1, GTF3A, CAND1, ADIPOR2, MT1M,
BTC, COQ3, PKP2, RFC4, NR5A2, RALB, GTPBP8, SNAPC3, KLF16, ING3, ADCY7, NUP35, BCL10, YBX1, LMLN, TOP2A, TJP2, TOPBP1, NARS1, RMI1, H2AZ1, HELLS, EPRS1, MGME1, CEP295,
SLC50A1, CTBP2, RIDA, MCCC1, H2BC9, SMC4, GMPS, NUP62CL, MAIP1, SPDL1, IQANK1, CCT8, SGO1, ABHD11, TMSB10, CMAS, ARPC5L, NPRL2, ATAD2, CD2AP, RUMY2, CENPM, MMAB, TBC1D31, MCM7,
BARD1, ATPAF1, ZNF511, COQ2, RANBP1, KGD4, SLC25A5, FOXL1, H2AX, PPP1R35, XPNPEP1, SPTY2D1, BBX, TMA16, PCCB, ACAP2, BNIP3L, MTFR1, HPCAL1, SAAL1, SEPHS1, SOAT2, GUF1, RHPN1, ZNF680,
YY1AP1, HMMR, PABIR2, MRPS35, CGAS, RNF212, TXNDC12, ZNF43, PTPN18, ANP32B, CRABP2, POLD1, CCDC24, ARHGAP8, FAM156B, ELOVL7, GTF2E1, LDHA, PPIH, MAPK13, AAMP, NUSAP1, COX7B, PRTFDC1, MRPS33,
RAD23B, EREG, C21orf58, CDC123, MVD, HMGCS1, ST20-MTHFS, SIGIRR, PRPF3, PDIA4, NCAPG, TMEM87B, MPZL2, QTRT2, YWHAE, MAD2L1, FANCG, CASK, HNRNPF, MRPS9, COX8A, MREG, SEC61G, ADAP1, CCDC43,
UBE2E3, SLMAP, HSPA14, GABPA, ESRP2, ATP5PB, TROAP, RACGAP1, VEPH1, CENPP, DHCR24, STYXL1, EIF4EBP1, ANP32A, NMI, SPA17, GAPVD1, BCL2L15, TMEM144, MAP3K21, SNRPF, ERI2, NCAPD3, PLK1, TRMT2B,
MDC1, FANCI, RPA3, GIN1, MCTS1, KCTD14, RSRC1, EPCAM, MRPS6, ANXA2, ACBD7, MTHFD1L, DCPS, CLPP, EXOSC5, RAD54L, DDX39B, EIF3M, CENPS-CORT, TRNP1, RNASEH2A, KIF14, DNAH6, HAX1, WDR54,
ANKEF1, DPH6, PPP1R7, AK1, MTFP1, LRIG1, BSPRY, COX6C, DEF6, CENPU, SLC25A43, SLCO1B3, EMC4, PTK2B, HSP90B1, HOOK2, AP2S1, EFHD2, INTS6, ABCC2, FRG1, UPF3B, CHCHD4, NDC1, FBXW10,
ITGB3BP, ZNF366, MYCBP, NCAPD2, SLX4, RFC3, MRPS15, DARS1, IQGAP3, PPY, CCDC34, LAP3, VBP1, HMGA1, KIF15, PTER, PFDN2, CDCP1, MRPL3, KCNK5, POLH, CRYBG3, PDIA3, EMC9, CEP97,
PPP1R1C, IL1R2, POLR1A, DCLRE1A, LYAR, IRF3, TMTC3, CHST1, TNFRSF13C, PTGES3, NAA10, ZGRF1, MRPL13, KLF5, PRPF38A, MASTL, TXN2, SGO2, CYRIB, PRPS2, MRPL40, OVOL2, TACC3, H3C7, SUMO2,
BCCIP, DNAJC19, UBA6, SRSF9, HERC3, NAT8, HNRNPA2B1, KAT7, SC5D, GNA15, LAPTM4B, PCNP, PIGA, LRRCC1, TMPO, ZUP1, PHKA1, ZNF257, PPIA, STK24, GHITM, PAX9, DCP2, ANKZF1, MCM5,
MTBP, HNRNPUL2, HNRNPUL1, CDYL, ACSL3, ATG3, DONSON, RBBP7, SKA3, POLA2, PCDHB11, MAL2, S100A9, PGP, NHSL3, KIF24, EXOSC8, TK1, HDGF, SFTA2, MPPED2, ARL5A, LSM3, NEMP2, AGL,
PRDX5, ACTL6A, TINAG, STK11, PSME4, NSD2, SMN2, FGD6, IKZF5, PFKFB4, SMC5, SPC25, SUMO1, MLLT3, ZWINT, DHCR7, HROB, MSH6, LGALSL, LRRC8B, YEATS2, TBC1D30, HNRNPL, TMEM87A, GRSF1,
CHCHD2, TAF15, LDLR, BUB1, ARHGEF16, TPD52, PSIP1, IRAK1, TMEM106C, SCD, ARPC1B, MZT1, PPP1R14B, CPT2, COBLL1

Gene list: GSE193258,GSE193259 9 V 3 OSIMERTINIB HUMAN
Study: GSE193258, GSE193259
